Gene set: BLVRB
Species: Homo sapiens
Database: Harmonizome dataset CM4AI KOLF21J CRISPRi Gene Perturbation Atlas
Description: biliverdin reductase B. The final step in heme metabolism in mammals is catalyzed by the cytosolic biliverdin reductase enzymes A and B (EC 1.3.1.24).[supplied by OMIM, Jul 2009] (NCBI Entrez Gene Database, 645)
Set type: gene perturbation
Association: gene-gene perturbation associations by differential expression of gene A following perturbation of gene B
Measurement: gene expression by RNA-seq

Increased expression (232):
PLN, CCNI2, PLCZ1, PLCD4, EGR2, C19orf85, PSD2, IL18R1, SLC22A9, ANKRD63, THEMIS, RBM24, CFAP45, CA1, CLCN2, ANGPTL8, CNR2, LCP1, MMP13, P2RY2, HHEX, ARHGAP9, DKK2, ABCC11, TMEM121,
ITIH4, RASAL3, TCP11, TRAF3IP3, CACNG2, GGACT, XKR3, NUDT18, ZNF804B, PTH, TAS1R1, LGSN, ABCA2, AMIGO3, CHTF8, OR5A2, TDO2, LEP, EMCN, CD34, GDF7, SPAG6, VWC2L, CHRDL2, CFAP54,
PRSS21, MAS1, FABP12, CD69, PON3, MUC1, BTC, SLC16A11, LRIT3, HEATR9, NPPC, ASB15, DNAJC5B, MSX2, IRF5, NTRK2, HNF4A, SLC22A10, ARHGDIB, FAM3D, GOLGA6L4, PCDHB9, PRODH2, HES5, GMFG,
GNAT3, C3orf22, KLRF1, PDE1B, ADAMTSL5, C11orf87, HAPLN3, MFAP5, NEU4, TACSTD2, GJB4, RIMBP2, KRT23, OSGIN1, HES3, HES4, TRIM60, SSX1, KLHL6, SLC38A3, PGR, ASIC4, GPR68, RHEX, B4GALNT1,
GBP3, AVPR1A, EPHA3, LTB4R2, CHRNA6, ASTL, P2RX3, KCNA1, BCO1, COX7B2, WNT7B, CYTH4, CYP2D6, CFB, EIF4E1B, GJC2, DRC1, C10orf105, FAM151A, HLA-DMB, ESPNL, SERPINB2, KLHDC1, CPNE8-AS1, MYADML2,
DEFB109B, SLC25A34, LGALS14, MOBP, CFAP126, SHISA8, PTPN7, POU3F2, NUTM2B, AGR2, FOSB, HSPB9, SMIM22, LRCOL1, CCDC154, CARNS1, NACA2, OR6F1, CIB3, ASB9, TMEM86A, APOL6, AQP1, DEFB134, TMEM40,
SLC2A5, TMEM132D, TTC9B, TCEA3, CNTF, RSAD2, TSNAXIP1, SPRR2A, GLOD5, CLEC18C, KCNK9, ELOVL3, KCNK7, UBQLNL, SLC5A11, VSTM4, ZNF70, RELL1, ABHD13, ZNF549, SPDL1, DLG3, CAMK1D, CCDC68, DUSP23,
POLQ, LRRC9, VMA22, KLHDC10, TYMP, PAFAH1B2, IGIP, SLC36A1, CCDC38, ADCY4, GOLGA6L7, ZAN, TTLL13, LOC124904542, DSG2, TRA2B, USP6NL, SHMT1, DOC2A, KLC1, CFDP1, CA8, ZNF774, PSD4, IMMP1L,
CLN6, PFAS, PCGF2, RUSF1, CCDC12, SPATA2, SPAG4, NIBAN3, FAM13C, TRPS1, LSMEM1, N4BP1, PLEKHJ1, LGALSL, STK17B, LRSAM1, FHIT, PRR36, HNRNPH1, TYMS, GXYLT2, TMEM250, RNF187, TSC22D2, CERCAM,
CFAP68, COL10A1, LDLRAD3, NUCB1, HAP1, OSGEPL1, PPIG

Decreased expression (107):
SAXO4, SERPINA10, PKP1, DEGS1, IQCC, CACNA1I, PTGER3, NLRP10, FAM229A, LMNTD2, TMC8, FAM181B, TP53INP2, TMEM45B, CHADL, LURAP1L, CFHR3, SPMIP3, LOC124903233, ACP4, CCNP, DUSP29, SLC49A3, FCSK, ASB2,
ABO, PCDHGC3, MEX3B, SAXO5, ACTL8, CYP2J2, ABCG8, HNMT, TMEM204, PLCL1, TMEM61, KLF9, BTNL2, CER1, KRT222, GCOM1, PTH2R, UPK1B, TMEM31, RIBC2, SNX31, CD248, CCDC170, FAM162A, SRGAP2B,
LEAP2, PTGES3L, ZNF572, EHD3, CCDC18, ATXN10, PLIN3, SGPP2, UNC5C, TNFRSF10C, CADPS, SOD2, MRPS35, OR3A2, MRPS7, TTC13, EBF4, GABRQ, ANP32A, KBTBD12, LRRC39, LIMCH1, SLC17A7, ACOT8, NPC1,
TCEAL1, PHETA2, PCNT, KCNK13, CYB5R1, LTBR, GPCPD1, CYP11A1, GNAZ, SHANK2, NAMPT, PSMA2, CD63, TMEM50A, RAB43, SF3B6, GOLGA3, PDIA5, APOBEC3F, SCN3B, C17orf100, DNAH1, GREM2, CRYAB, YJEFN3,
PPP1R17, BARD1, FUS, EFNA1, LYPD1, PEX11A, CCDC146
